# CPC009 VCAP 6H-BRD-A43640821-10.0

Organism: Homo sapiens
Source: Enrichr library LINCS L1000 Chem Pert
Set type: genes differentially expressed after treatment with a drug or compound
Resource: https://clue.io/

Up-regulated or higher (25):
- ABCG4 (ATP binding cassette subfamily G member 4)
- ABHD2 (abhydrolase domain containing 2, acylglycerol lipase)
- AHNAK (AHNAK nucleoprotein)
- ARID1A (AT-rich interaction domain 1A)
- ARPC2 (actin related protein 2/3 complex subunit 2)
- ASCL2 (achaete-scute family bHLH transcription factor 2)
- BAG3 (BAG cochaperone 3)
- BAIAP2 (BAR/IMD domain containing adaptor protein 2)
- BBS4 (Bardet-Biedl syndrome 4)
- CCDC85B (coiled-coil domain containing 85B)
- CD7 (CD7 molecule)
- CRTAP (cartilage associated protein)
- GUF1 (GTP binding elongation factor GUF1)
- HLF (HLF transcription factor, PAR bZIP family member)
- HNRNPH2 (heterogeneous nuclear ribonucleoprotein H2)
- HOXA11 (homeobox A11)
- INPP4B (inositol polyphosphate-4-phosphatase type II B)
- LINC01565 (long independently transcribed non-coding RNA 1565)
- PLXNA1 (plexin A1)
- PPP2R3C (protein phosphatase 2 regulatory subunit B''gamma)
- RRP12 (ribosomal RNA processing 12 homolog)
- SOX11 (SRY-box transcription factor 11)
- STUB1 (STIP1 homology and U-box containing protein 1)
- TBC1D31 (TBC1 domain family member 31)
- TFDP1 (transcription factor Dp-1)

Down-regulated or lower (25):
ZFAND5, APOBEC3G, PTPRA, POU3F2, IL15, MVB12B, OGT, PRKAR1B, DPF2, SPICE1, KLK13, PRKAR1A, JAG1, COCH, PGAM1, ZNF821, RNF114, SIGLEC8, CBFA2T2, HSPA13, ANXA9, IQCH, POLD4, CCND2, BCAN
